DISP3
Homo sapiens, Harmonizome dataset CM4AI KOLF21J CRISPRi Gene Perturbation Atlas

dispatched RND transporter family member 3 (NCBI Entrez Gene Database, 57540)

Set type: gene perturbation
Association: gene-gene perturbation associations by differential expression of gene A following perturbation of gene B
Measurement: gene expression by RNA-seq

Increased expression (320):
ACTG2, OR2F1, PCDH10, ARHGEF6, GRK7, BHLHE40, CFAP61, PXT1, UNC5CL, EPHA8, MANSC4, PRRT4, LDHD, DACT3, NCMAP, TMPRSS11A, NUTM1, TMEM229B, SULT2B1, PCDHB14, GFI1B, SLC11A1, SULT6B1, WNT3, DRC10,
CLCN1, TMEM221, UPP2, CFAP144, NR4A3, BRICD5, ATP6V0A4, FGF9, RASSF10, MIXL1, CLSTN2, FOXR1, MTTP, DDX53, TNFSF15, PKP3, SLC46A2, IL23R, GNLY, ENTHD1, BTN1A1, PCDHGA11, DNASE1L2, MUC6, CHL1,
FOXA2, DGAT2L6, PDE7B, RAMP3, PTGER4, KHDC3L, KCNE1, GALR3, ALLC, CNDP1, DLX4, SYCE3, LRRC63, S100A5, SOWAHB, BSX, SFTPB, GADL1, PAX6, ESX1, NPY5R, LBP, SSTR5, CORO1B, NWD2,
TNFAIP3, CFAP54, TNFSF9, TRPV5, NUDT18, CATSPERQ, PHETA1, H2BC1, HAO2, ROPN1B, C2orf72, CD300LF, LDB3, SPI1, GSG1L, PLCZ1, SLC2A2, TMEM40, XKRX, CALHM5, WDR97, TEX46, SPATA31G1, OR56B2, CIMIP2A,
MAP3K4-AS1, RPS21-DT, AGA-DT, LINC02560, C17orf114, PRRT1B, CTXND1, IQCN, CLEC20A, TMEM225B, LY6K, GATA2, IL1RAPL1, PVRIG, LBHD1, TAS2R31, XPNPEP2, C19orf73, TACSTD2, PDE6C, CHADL, FGF21, FGF20, ADAMTS9, WDR87,
GDA, STAR, BBS5, HNF1A, HNF1B, GDF6, GDF7, NOXA1, STARD6, RGS20, MS4A13, CCR7, INSRR, MYOC, KLRF1, AGT, GPR55, TMIGD2, ITGAM, PCDHGB1, RPA4, CGRRF1, TRHR, KLK4, C20orf144,
TCEA3, F10, DUSP26, ITGA11, ZP1, TMIGD3, NAP1L5, ARL9, OR13A1, TAPBPL, PRSS51, FOSB, CRYBA1, CEL, PCDHA11, ZNF703, CAMK2B, GML, GOLGA6B, C2CD4D, CALHM1, TMEM204, HKDC1, CPA5, CCDC27,
KAZALD1, LCN2, DGCR6, OR56A4, KLK14, LRRK2, EMILIN1, ADGRA2, ZCCHC18, MS4A1, MUC17, XK, SNX31, GFRAL, AGBL1, MEIS2, NXF3, HEPACAM, POU5F2, GPR149, ADAM29, PF4V1, MSANTD1, PADI2, ADRA1D,
PCDH20, PCDHGA1, SIDT1, PODN, EVI2A, CHTF8, LKAAEAR1, PSTPIP1, CACNG3, CLEC18B, ASCL2, ZNF648, ARGFX, PRAM1, SUN3, ABCA10, ANKRD30B, MT1A, DAPL1, SLC38A8, AKR7A3, CACNA2D4, LYPD5, CDH26, CITED1,
ANKRD7, PTCRA, POU4F1, FKBP5, SLC9A9, FAM120A, JMJD8, MRPS22, ZRANB1, COL28A1, QTRT1, BRIX1, NARS2, TP53, CBLC, CAMK2N1, FKBP7, LRR1, DAPK3, AKAP12, PHAX, SELENOF, LMLN, IL18, ATP5F1E,
RPL11, TSPYL1, MGARP, IDI1, FHL3, DHX8, GGT7, ARL16, WTIP, TSR1, PPM1M, PROC, MAP2K4, TRIM27, RTRAF, GABRA3, MRFAP1L1, INTS11, ZNF524, RNF207, PLPP6, FOXI3, GSR, LRRC8E, ZNF17,
GPSM3, CASKIN2, IQANK1, CCDC122, B3GNT2, KLF7, RPGRIP1, ZFP37, CCDC169, SNTB2, TBC1D10B, MYCBP, HABP4, BRD4, SLC35A3, ME3, GXYLT2, STAM, COX16, TAMM41, RPL36, C6orf120, EMC6, ABCB7, UBB,
ETFRF1, TUBA1A, PKM, MSRA, CHMP2A, B4GALT7, MEA1, HSPA5, KIAA1549L, ORC2, ATP5MC1, MAP3K8, ZNF746, LPAR3, PSMB8, POLR1C, AEBP1, POP7, HNRNPA0, SSRP1

Decreased expression (164):
MFSD1, ZNF570, FBP2, IFI27, SMAD6, DGAT2, BTN3A2, SEMA6C, TTLL11, TRPV3, KCNMB1, NXNL2, PSD, LRRC56, IQCJ, CA4, C8orf74, TRAF3IP3, ANGPTL4, TTPA, SYTL3, EPSTI1, CENPE, POTEJ, CLCF1,
CHRNA10, SLC22A6, MPZL2, MYL3, PHYHIP, PKD1L1, CCDC88B, NAT2, ZNF446, TMPRSS6, SPEF2, CRYBA4, FKBP2, CRACDL, OVOL1, TMEM255A, EFHD1, LACC1, IL4I1, ZCWPW1, AGA, PRH1-TAS2R14, RANBP3L, LECT2, LINC02798,
ADSS1, HEMK2, FBXO44, TSBP1, RNF32, TMEM240, ANKRA2, ZNF513, KDM8, THAP11, TNFSF12, SACK1G, ZNF480, ERP44, NR1H3, CCNY, CDK6, ZNF628, MORN1, QRICH2, FAAH2, NFS1, DUSP6, SNED1, ILRUN,
COLGALT1, CAMKK1, TNFRSF10D, MIER3, PRPF31, SLC12A6, MKNK2, TRIM3, DSCAM, LHFPL1, ATG16L2, RAB37, MAP4K4, B9D1, PSPH, COL11A1, CHD9, WFDC3, OGT, FRA10AC1, SUGP1, HILPDA, NDUFB2, CDCP1, TIMM23,
MMD, ARHGAP11B, FNDC4, PIDD1, SDHAF3, PLCXD1, UBOX5, MFSD6, MAP3K10, ZBTB44, ENTREP1, CDK8, UBP1, ZNF2, CR2, PP2D1, AGAP5, PPP2R5B, HIVEP3, WASHC1, TRIM54, GPR176, MORF4L2, ATPAF1, ZNF250,
PSEN2, KNOP1, SLC5A6, GFOD1, PRKAR2A, EXOSC8, SRFBP1, ATRIP, SSTR2, CELSR2, NDRG3, GUK1, SLC25A21, TBC1D10A, ZSCAN32, TNFRSF1A, MRPS30, RMND5A, MAP3K3, FAM110B, DDX19B, EIF3F, AP5Z1, NSUN7, LIX1L,
ATR, RND3, ETS1, PAXBP1, MANEA, FBXW10, MAPRE2, RCL1, NCKAP5L, RBM15B, P2RY1, CRACR2A, NIPAL2, RMDN3
